# Denbufylline

Organism: Homo sapiens
Source: Enrichr library LINCS L1000 Chem Pert Consensus Sigs
Set type: genes differentially expressed after treatment with a drug or compound
Resource: https://maayanlab.cloud/sigcom-lincs/#/Download

Up-regulated or higher (245):
MYBL1, FTH1, ELF5, UBE2J1, NETO2, CRABP1, MAGEA12, DPYSL3, CTSC, LSP1, DLC1, SRPX, PDE8A, CDC25B, CST7, FEZ1, ARHGAP15, C1R, TRPA1, FKBP11, SEMA4C, CXCL9, PTPRCAP, ADAM19, RGS10,
GRK5, DHRS2, ARMCX2, NID1, CDC45, ABCA8, TMEM131, DHTKD1, NPY1R, HEY1, DLK1, CRELD2, GNAS, ISG20, GREB1, SELENBP1, DCLK1, TBX2, PLOD2, MBP, ABL1, NR1H2, PLPP3, GANAB, GINS1,
PRDX6, SELENOW, TBC1D31, SLC20A1, PLAC8, HSPA8, IKZF1, ZNF146, ANXA10, DNAJC1, GKN1, PBX1, NDC80, KIF20A, ANGPTL4, ANKS1A, PPARG, PEG10, XK, ECE1, CLIC4, NBAS, ZNF586, B4GAT1, SST,
HSD17B2, PHACTR2, GCG, TCF25, SEMA3C, GALC, G0S2, TAPBP, CPS1, SMURF2, FABP4, PRAME, LOX, UGT2B17, SLAMF7, SUCLG2, EIF5A, MCCC1, INTS3, BZW2, CLIC2, SUPV3L1, ERLIN2, CD53, HAMP,
DIPK1A, COL4A5, SFRP1, AP2M1, RBPMS, ACSL5, PIP4K2A, GAL, DDOST, KDM1A, CYBA, TXNL1, PPP2R5C, G3BP1, PDE1A, PLCE1, MAN2A1, WDR7, SPG7, CTSH, VTCN1, PIK3R1, ACTB, SS18, USP14,
IGFBP5, BCL2A1, TFPI, ADH1C, TMEM184B, MAF, DIRAS3, BMPR1A, ERGIC2, KANK2, PCYOX1L, GYG1, ABCF3, TCF21, BUB1, LGALS3BP, GPR88, GALNT2, PTHLH, JCHAIN, NCDN, CORO1A, LZTS1, MBTPS1, FCMR,
FGL2, POU2AF1, LPAR1, TENT5C, THOC1, JAG1, RRBP1, MORC2, CXCL12, GPR37, UCP2, GOLIM4, HLTF, GZMB, TBC1D2B, TMEM158, ANO1, SHOX2, PPIB, HSP90AB1, BMI1, CXCL14, ACKR3, DCPS, RRS1,
ADAMDEC1, MEIS2, ZG16, HOMER2, MAN1A2, NES, LRRC17, OLFML2A, RCN2, EPCAM, CCL5, PDGFRL, MARCKSL1, UBE2S, TRPS1, PBK, AKAP11, IGFBP4, ERAP2, PPP1R13B, SLC5A6, MAGEA3, FKBP2, PLP1, BCHE,
DNAJA3, COL6A2, P2RY14, MBOAT7, PSMD2, FKBP14, GREM1, ARL6IP1, RNASET2, APMAP, PFN2, MAN1C1, NKG7, PAF1, PMEL, HSDL2, ARFGEF1, LITAF, PTGER4, TSLIG3A, SMC4, BDH2, TUBB6, FOXF1, TBCB,
IDO1, QSOX1, FCGBP, C1QA, APOL1, CCL8, FNDC3B, GOLGA8A, CDC20, MAGEA6, TP53BP1, SORL1, TNFRSF17, PLAT, AMMECR1, ATP2A3, SLC26A3, SLC25A6, NOTCH1, IGFBP1

Down-regulated or lower (248):
ABCC3, ABCC4, ABLIM1, ACOX2, ACSL1, ACVR1B, ADGRG2, AEBP1, AGR2, AKR1C1, AKR1C3, ALDH1A1, ALOX5, AMOTL2, AOPEP, ASRGL1, ATF3, ATF4, ATP6V1D, AZGP1, BAG3, BBOX1, BCAT1, BCL2L1, BEX1,
BEX4, BGN, BTG3, CAPN2, CAST, CAV2, CCDC86, CCNG2, CD52, CD55, CD9, CDC42EP3, CDK6, CEACAM6, CEMIP, CES1, CETN2, CHRDL1, CLC, CLIP2, CNIH4, COCH, COL11A1, COMP, CORO1C,
CRISP3, CRYAB, CRYBG1, CRYM, CSTA, CUX1, CXADR, CXCL2, CXCL8, CYP3A5, DACH1, DDIT4, DHCR24, DMAC2L, DNAJB2, DOK5, DUSP14, EFNA1, EFNB3, EIF1AY, ELF3, ELN, EMP1, EMX2, EPHA2,
ERBB4, ERG, EXT1, EZR, F5, FADS1, FADS2, FAS, FDPS, FGF13, FGFR3, FHL1, FILIP1L, FOLR1, FOXC1, FXYD2, GABRE, GADD45B, GATA2, GDF15, GLRB, GPATCH8, GPRC5A, GPX1, GRB7,
GSTA4, HIP1, HMGCS1, HMOX1, HPSE, HSD17B11, HSD17B7, HSPA6, HSPB8, ID2, ID4, IGF2BP3, IGFBP2, IL17RB, ILK, INAVA, IRAK1, IRS2, ITGA6, ITGAM, JMJD1C, KLK10, KLK2, KLK6, KRT15,
KRT23, KRT81, LACTB2, LCN2, LEF1, LGALS3, LGR5, LIMCH1, LY6D, LY86, LYPD1, MAFB, MAMLD1, MAPKAPK5, MARCKS, MET, MGLL, MGP, MMP7, MPC2, MSMB, MSMO1, MT1M, MTERF3, MYO1B,
NCK1, NDNF, NDRG1, NEDD9, NFATC3, NKX3-1, NPAS2, NQO2, NSDHL, NUPR1, OAS3, OGG1, PAGE4, PDLIM5, PDZK1, PDZK1IP1, PELI1, PELI2, PGAM1, PLAGL2, PLPPR1, PNMA2, PPL, PPP1R3C, PSAT1,
PTGDS, RAB7A, RAB9A, RAI2, RALB, RAMP1, RARRES2, RASGRP1, RBM47, RDH11, RGCC, RNF19B, RPS6KA3, S100A10, S100A12, S100A7, S100A9, S100P, SAMD4A, SC5D, SCD, SCEL, SCGB1A1, SCGB1D2, SCGB2A1,
SCGB2A2, SCNN1A, SERPINB1, SERPINB2, SFTPC, SFTPD, SGK1, SH3BP4, SLC1A1, SLC1A3, SLC25A14, SLC34A2, SLC7A7, SLPI, SLURP1, SNAP25, SORBS2, SOX9, SPAG9, SPON1, SPRY1, SRC, STC2, STEAP1, STK26,
STX1A, STX3, SYBU, TLR4, TM4SF1, TM4SF4, TMSB15A, TNFAIP2, TNFRSF21, TNFSF10, TOX3, TRIB3, TRIM29, TSPAN1, USH1C, VCAN, WEE1, XYLT1, ZBTB18, ZDHHC11, ZFP36L1, ZNF185, ZNF395
